# AD-98-UM13_0.01uM

Organism: Homo sapiens
Source: Harmonizome dataset NIBR DRUG-seq U2OS MoA Box Gene Expression Profiles
Set type: drug perturbation
Association: gene-drug perturbation associations by differential expression of gene following drug perturbation
Measurement: gene expression by RNA-seq

Dose=0.01uM, 1-Benzyl-5-methyl-2-piperazin-1-ylbenzimidazole, 5-HT3 Antagonists targeting HTR3B, HTR3C, HTR3D, HTR3E (Novartis, 10614626)

Increased expression (50):
- TMEM258 (transmembrane protein 258)
- FAU (FAU ubiquitin like and ribosomal protein S30 fusion)
- UBC (ubiquitin C)
- RPL35 (ribosomal protein L35)
- UXT (ubiquitously expressed prefoldin like chaperone)
- RPS16 (ribosomal protein S16)
- NDUFB7 (NADH:ubiquinone oxidoreductase subunit B7)
- POLR2L (RNA polymerase II, I and III subunit L)
- RPLP2 (ribosomal protein lateral stalk subunit P2)
- MRPL52 (mitochondrial ribosomal protein L52)
- RPS9 (ribosomal protein S9)
- LAMTOR4 (late endosomal/lysosomal adaptor, MAPK and MTOR activator 4)
- PFDN5 (prefoldin subunit 5)
- BOLA2B (bolA family member 2B)
- NDUFB11 (NADH:ubiquinone oxidoreductase subunit B11)
- ELOB (elongin B)
- COX5B (cytochrome c oxidase subunit 5B)
- UBA52 (ubiquitin A-52 residue ribosomal protein fusion product 1)
- RPS5 (ribosomal protein S5)
- RPL36 (ribosomal protein L36)
- TMEM219 (transmembrane protein 219)
- LSM7 (LSM7 homolog, U6 small nuclear RNA and mRNA degradation associated)
- RPL30 (ribosomal protein L30)
- RPL28 (ribosomal protein L28)
- UPP1 (uridine phosphorylase 1)
- RNF181 (ring finger protein 181)
- DDTL (D-dopachrome tautomerase like)
- CHCHD2 (coiled-coil-helix-coiled-coil-helix domain containing 2)
- MRPL20 (mitochondrial ribosomal protein L20)
- NME1-NME2 (NME1-NME2 readthrough)
- LGALS1 (galectin 1)
- RPL5 (ribosomal protein L5)
- ETV2 (ETS variant transcription factor 2)
- SIVA1 (SIVA1 apoptosis inducing factor)
- RPS17 (ribosomal protein S17)
- UQCRQ (ubiquinol-cytochrome c reductase complex III subunit VII)
- NDUFB6 (NADH:ubiquinone oxidoreductase subunit B6)
- EIF3K (eukaryotic translation initiation factor 3 subunit K)
- ZNF90 (zinc finger protein 90)
- PSMB3 (proteasome 20S subunit beta 3)
- NDUFA11 (NADH:ubiquinone oxidoreductase subunit A11)
- RPS15 (ribosomal protein S15)
- PNO1 (partner of NOB1 homolog)
- RPL10A (ribosomal protein L10a)
- RPS3 (ribosomal protein S3)
- C19orf33 (chromosome 19 open reading frame 33)
- RPS10 (ribosomal protein S10)
- LGALS3 (galectin 3)
- RPS11 (ribosomal protein S11)
- RPS12 (ribosomal protein S12)

Decreased expression (3):
ATXN2, KPNB1, MEX3A

Link: https://pubchem.ncbi.nlm.nih.gov/compound/10614626
